GSE113764 White-vs-Brown Hs Adipose
Homo sapiens, Enrichr library Diabetes Perturbations GEO 2022

Study: GSE113764
Set type: genes differentially expressed in disease samples or models against controls
Resource: https://appyters.maayanlab.cloud/#/Gene_Expression_T2D_Signatures

Up-regulated or higher (216):
A1CF, ABRA, ACHE, ACTA1, ACTC1, ACTN2, ACTN3, ADGRF4, AGBL1, AKR1B10, ALPK2, AMPD1, AMY2A, ANKRD1, ANKRD2, ANKRD23, ANKRD30B, APOBEC2, AQP4, ARHGAP36, ARPP21, ARX, ASB10, ASB11, ASB12,
ASB15, ASB4, ASB5, ATP1B4, ATP2A1, BARX2, BEST3, BEX1, CACNA1S, CACNG1, CACNG6, CALML6, CAMK2A, CAMK2B, CASQ1, CDH10, CDH15, CDHR1, CHRNA1, CHRND, CKM, CLCN1, CLDN14, COX6A2, CRIPTO,
CSNK1A1L, CSRP3, CYP2J2, DDN, DHRS7C, DLK1, DUSP13B, DUSP26, E2F8, EDN3, EEF1A2, EGF, ENKUR, ENO3, ETNPPL, FABP7, FBXO40, FGF6, FITM1, FOXD4L1, GALNTL6, GBX1, GDA, GOLGA6C, HAND2,
HHATL, HSPB3, IDI2, IP6K3, IRX1, IRX5, ISL1, ITGB6, ITIH6, JPH1, KCNA7, KCNJ11, KCNQ5, KLHL34, KLHL38, KLHL40, KLHL41, KRT23, KRT31, LCN8, LDB3, LGR5, LMOD2, LMOD3, LPA,
LRRC14B, LRRC15, LRRC30, LRRC38, LRRC39, MAFA, MB, METTL21C, MKRN3, MTUS2, MUC5AC, MYADML2, MYBPC1, MYBPC2, MYF6, MYH1, MYH13, MYH2, MYH6, MYH7, MYH8, MYL1, MYL2, MYL3, MYLK2,
MYLK3, MYO18B, MYO3B, MYOD1, MYOG, MYOM2, MYOM3, MYOT, MYOZ1, MYOZ2, MYPN, NEB, NEU4, NEURL1, NIPAL4, NKAIN1, NKAIN4, NMRK2, NOS1, NRAP, OR13C2, OTX2, PADI2, PAGE4, PAX7,
PERM1, PGPEP1L, PITX1, PLA2G4F, PNLIPRP3, PPIAL4C, PPP1R1C, PPP1R27, PPP1R3A, PRKAG3, PRR32, PTGES3L, PVALB, RAPSN, RBFOX1, RHOXF2B, ROS1, RPL3L, RPSA2, SCGB1D2, SLC8A3, SLCO5A1, SLN, SMCO1, SMPX,
SMTNL1, SMTNL2, SMYD1, SPDYE4, SPOCK3, SRL, STAC3, SYNPO2L, TBC1D3C, TBC1D3F, TCAP, TCEAL5, TECRL, TMOD4, TNNC1, TNNC2, TNNI1, TNNI2, TNNI3, TNNT1, TNP1, TPSD1, TRDN, TRIM54, TRIM63,
TXLNB, TYRP1, UBE2QL1, UGT3A1, UNC45B, UPK3A, URGCP-MRPS24, USP17L1, USP17L20, USP17L23, VCX, VGLL2, XIRP1, XIRP2, XK, YIPF7
